Runx2 (DataSet_11_118)
Mus musculus, KnockTF

Method: differential expression after knockdown or knockout of a transcription factor or cofactor; direction is not given

Most changed genes, in the source's order (500):
Ibsp, Mmp13, Pltp, Edn2, Scn3a, Adam3, St6galnac6, Ptpn5, Vmn2r88, Defa23, Atp8a1, Rnf112, St3gal2, Myo5a, Orm1, Tff3, Vip, Col4a3, Tex2, Il10, Selenbp1, Mep1a, Ifna11, Scg5, Lepr,
Ifi35, Maff, Zp3r, Krt13, Ggt1, Arl4d, Krt8, Gabrg1, Cdkn1b, Mb, Serpind1, Hmga1, Scn9a, Dsc1, Ifit1, Syt6, Mapk8, Myo10, Msmb, Atp7b, Blnk, Tpbpa, Diablo, Pax3, Cd180,
AW112010, Tyrobp, Cbl, Prop1, Mpo, Itih3, Dmrt1, Gabrr1, Serpinb1a, Defb1, Met, Colq, Rrh, Npy2r, Pam, Orc5, Psg19, Akr1b8, Kcne5, Ghrh, Bcat1, Syt7, Mrc2, Eif4ebp1, Aatk,
Serpina1c, Esrrb, Scarb1, Cfb, Fam20c, Fyn, Ank, Gmcl1, Zfp282, Ear1, Gabrg3, Fgf1, Myl7, Nkx3-2, H2-Ab1, Vcan, Hpd, Immt, Il12b, Usp17la, Mst1, Tnni3, Myh9, Wdr55, Cox14,
Fgf9, Hsf4, Synj2, Th, Wdr26, Melk, Ifngr1, Hnf1a, Syt9, Npas1, Glra1, Parp2, Snap91, Pkd2, Zfp799, Zic4, Gata3, Igbp1b, Snap25, Il12a, Des, Bfsp1, Krt1, Synj2bp, Egfbp2,
Cybb, Lta, Lyl1, Sp1, Tbx15, Cxcl12, Slc22a1, Mybph, Lpar1, Il2rb, Eng, Nr5a1, Kif3a, Tnnt2, Kdm5d, Cacna1e, Aebp1, Arf6, Sfmbt2, Hcfc1, Mrpl17, Pde7a, Serpinb5, Ercc1, Asap1,
Trim25, Ank1, Gbp7, Ovgp1, Cd24a, Nfatc2ip, Rock1, Laptm5, Fpr3, Kl, Rpl41, Grin2a, Slc35b1, Fhl2, Mcm6, Barx2, Cish, Pde1c, Sptlc2, Larp7, Rap1a, Pspn, Traf4, Sema6a, Crabp2,
Slc25a5, Pcsk1n, Stat5a, Tm9sf2, Klk1, Gnb5, Krt4, Cacng1, Rps4x, Sox10, Pole3, Slc4a2, Hyal2, Kcnh2, Dhx16, Klra5, Gja1, Odf2, Stom, Cdh11, Prkcsh, Lsg1, Ift88, Iqgap1, Slc39a1,
Mapk10, Dffb, Smc6, Cnpy2, Pafah1b1, Gnaz, Stx3, Ncam1, Mecom, Cd3g, Hspa4, St8sia2, Tyms-ps, Dvl2, Arl14ep, Ndufc1, Mtmr9, Capns1, Stx1a, Samd4b, Tcp10b, Ezh1, Zfp617, Cldn11, Psmc3,
Mrpl45, Slc10a1, Son, Slc12a5, Tsnax, Kpna4, Snx17, Ryr1, Fndc7, Pdlim1, Bcat2, Arf2, Ifnar1, Rps28, Cdh3, Prep, Prdx6, Gstm5, Rit2, Chrna1, Haus6, Klk1b16, Rbm4b, Zyx, Upp1,
Rbm14, Inhba, Sprr2e, Ppp1cb, Sptlc1, Mcm3, Supt5, Fadd, Klf1, Chaf1b, Mthfd2, Sar1a, Rnf19a, Zfp518b, Nicol1, St6galnac1, Fam151a, Stip1, Sox2, Cox6c, Lhcgr, Nsmce1, Prss8, Rnh1, Gnao1,
Rrm1, Crybb2, Chka, Mmp11, Ptpn9, Fam220a, Naa10, Mlx, Ndufaf1, Pdk1, Gli2, U90926, Brd7, Rcan1, Tmem45a, Mdfi, Msh2, Cstf3, Adam10, Lta4h, Bpifa2, Dph5, Sprr1b, Fabp4, Dnajb13,
Cdk16, Saa2, Mtf1, Gba1, Actn3, Edn3, Strn, Cd59b, Hba-x, Zfp28, Rad50, Ddr1, Ezr, Slc7a6, Gpr19, Irf2bp1, Arsa, Jun, Stim1, Azin1, Psma2, Spata13, Nfix, Wls, Gpi1,
Tcerg1, Casp9, Npr1, Pea15a, Syk, Itgb1bp1, Ints7, Ptpro, Pias2, Mfng, Onecut1, Prdx2, Cd38, Lamc2, Strn3, Cox8c, Myl4, Nucleolin, Ptp4a2, Napb, Slc27a2, Mybl2, Prnp, Kctd9, Eif4b,
Herc4, Gnpda1, Agfg1, Aco1, Serinc3, Hspbp1, Dnmt3a, Mknk2, Slc16a2, Cdip1, Gp5, Lrpap1, Eif4g2, Acvrl1, Nab2, Ghitm, Ppox, Hsd11b2, Trim27, Gyg1, Polr2j, Nid1, Glg1, Siah1a, Gprasp1,
Podxl, Rnf138, Smpd1, Csn1s2a, Vmn2r10, Mcm5, Acat2, Nek2, Cdk5, S100a13, Phc1, Anxa2, Shbg, Pabpc1, Id1, Shroom3, Ylpm1, Cyp2f2, Trmt2a, Crem, Capn1, Sod1, Cenpa, Ctcf, Efna3,
Cdk1, Cstb, Tbrg4, Emc2, Pafah1b3, Gm15772, Ptpra, Ddx18, Sorl1, Psapl1, Col11a1, Sncb, Gal, Cmtm4, Vti1b, Tead3, Ppef2, Gpaa1, Coa3, Tmed9, Ciz1, Bcl2l11, Pigq, Mobp, Nub1,
Hspa1b, Ctr9, Mettl17, Laptm4b, Ppic, Fbxw2, Ino80c, Tapbp, Arrb1, Cyba, Itgb1, Ins2, Hsf1, Zbtb37, Lyz2, Rps15, Atf4, Vamp8, Ssbp1, Surf2, Mpdz, Vcp, Fbln2, Camk2b, Chrac1,
Elane, Smcp, Qrich1, Abce1, Nfya, Apoa4, Ap2a2, Htr7, Itgb5, Cacnb2, Gart, Itga8, Acot7, Fau, Pnkd, Slc1a4, Uchl5, Lamp2, Dync1i2, Klf3, Vmn2r37, Tpm2, Itgb7, Oaz2, Acta1,
Has1, Pld3, Rdh7, Zfp598, Pde6a, Ddt, H2-M10.1, Timeless, Frg1, Ralgds, Tlk2, Anxa4, Ptpru, Atp5f1a, Gng2, Tuba1a, Hagh, Pa2g4, Pex14, Atp4b, Yes1, Dgcr2, Clta, Kifap3, Ube2h
